Organism: Homo sapiens
Source: Enrichr library RNAseq Automatic GEO Signatures Human
Set type: genes differentially expressed between conditions of a GEO RNA-seq study

Up-regulated or higher (250):
PRR5, RP11-112J1.1, NEURL1B, RASA4, ZNF850, AXL, LHX9, PTGDS, LRP10, SEL1L3, RP11-147K6.2, EIF3EP1, VIM, NUS1P1, EVA1C, ZMYND11, SLC7A8, SOCS3, RP11-126D17.1, EEF1A1P17, EEF1A1P15, NGFR, ARHGEF17, IFT70B, ACACB,
DOCK11, IGF2, C11orf21, HIP1, MYRIP, IGDCC4, PLAAT2, RP11-104D3.2, PDK2, DTNB, NEK3, NPTXR, TMEM139, CNN2, DPP4, RARRES2, PDGFA, RCSD1, NOVA1, PCDH9, CACNG4, RPL4P4, PRAP1, TOX, GPRC5A,
KLF11, RPSAP11, CTSD, ADAMTSL5, CX3CL1, RPL4P3, TGFBR3, ZNF358, RPS4XP10, MCF2L, MAFB, RPL24P4, ZNF408, TNS4, NOL4L, MIMS2, SHANK3, SF3A2, CPT1A, GTF3C1, PLLP, CLMP, ZNF385B, ID2, KIF3C,
TOB1, ZDHHC14, MYH7B, RP11-215P8.1, GLIS2, TAGAP, RP11-98J23.2, HGFAC, KCNAB2, PCSK5, RPS7P6, SOX6, LY6E, FOXP4, KIAA1549, KIF12, BNIP3P1, UPK3B, WNT10A, MUC5AC, ACE, ITGA3, SHISA2, LRP1, FTH1P2,
RP3-486I3.4, CADM4, HTRA1, MUC2, SCN3A, SH3BGRL2, RPS23P7, RP4-803A2.1, GRAMD1B, GSE1, CREB3L3, NOTUM, CACNA1G, RPL12P38, PDLIM2, ZNF362, CREB3L2, RP11-204K16.1, ITGB4, ARNT2, RP11-313E4.1, CYP2W1, DDIT3, RP5-1022E24.6, REEP2,
AC108039.1, ANTXR1, ZYX, RPS15AP9, FXYD4, C3orf18, RP11-146B14.1, KLK3, RP11-388B24.4, NUPR1, HNF1A, EBF3, KLK11, IGDCC3, EEF1A2, MYADM, ITM2A, ACOX2, EEF1A1P7, CTB-85P21.1, FREM1, ACTA2, PPL, COL27A1, GNPTG,
HS3ST5, KRT40, ADGRB1, PTGS1, VSIR, HCFC1R1, INSYN1, FLNC, SIRPA, MTRNR2L13, RP11-214N15.5, SLC44A2, SPDYE5, PPP1R13B, RPL10P1, GAPDHP44, NFIC, RPL12P42, RP13-228J13.8, TTBK1, GPSM1, EIF1P4, CD4, LGR5, CRAT,
THBS4, CDH11, ITM2C, SARS2, TCF7L1, KCNH2, RPS24P17, OSBPL5, FOXP1, RPL23AP22, PSTPIP1, NRP2, RP11-529K1.3, LIMS2, OLFML3, KLK1, CRIP2, P3H2, EIF3FP3, NFIX, CDH13, PDLIM1, RP11-295K3.1, CMTM3, RPS11P5,
POTEKP, ATP8B2, CORO6, TMEM74B, RBMS1, CHRND, RPL18AP3, CCN2, BCAM, LGR6, RP11-307I14.2, THSD1, SDK2, FADS3, DLX4, FTH1P16, GREB1, TH, LOXL1, FST, TCF4, RPL17P51, AC006445.6, CST7, AVPI1,
STX1B, AC068137.13, RBPMS, SERINC2, STRA6, MFSD1P1, RPS4XP21, LA16C-431H6.6, ARID5B, NAV3, AC009413.2, MYL9, REEP6, NDUFC2-KCTD14, MSLN, ADGRB2, YBX2, PDE2A, FBN3, GAPDHP63, RHBDD2, RPSAP28, ZNF155, TIMP3, PDK4

Down-regulated or lower (250):
CLU LURAP1L C1orf35 SAT1 PON2 CACNA1H MAL2 DHCR7 WIPF1 IRF9 NAPB AC016739.2 IL10 VIPR1 TMCC1 ZNF786 LPAR2 GOLGA8S KRT17 RAB25 HES5 BCL2L15 DBNDD2 RASGRF2 SH3GL1P3
GAPDHP62 CD82 TGFBI PDK3 NSUN2 DTX1 SLC25A32 KIAA0040 RHPN2 TMEM62 FASLG PPARD JPH1 FZD8 TMEM150B CCDC71L SIAH2 TNFRSF11B PRR5L PCSK9 CA9 MTCL1 JAKMIP3 CCDC13 HMGCS1
CYP51A1 CD9 PAK1 NELL2 APBA2 FOXG1 CHRAC1 BRD7P2 TMC8 KRT74 MKNK2 AGPAT5 NAA30 NRARP ACTL10 COL7A1 TRBV30 HKDC1 PMAIP1 EVA1A RRBP1 GINS1 RP11-51F16.8 DKK4 OAS2
HMCES PFKFB4 MST1R VSNL1 TRIM2 DSG3 DCP2 MGAT4A WNK2 MPZL2 RPIA CH17-385C13.2 IER2 LSS APIP FGFBP1 LIF NUDT6 CEMIP EFHD2 IGFBP3 TRMT6 KCTD15 SEMA3F PPIAP1
PLGLB2 HUNK GPR63 SSTR1 POU3F2 FGL2 SQLE SLC27A2 CNDP2 FOXA1 DKK1 HEY2 LGALSL SPIB SLC12A2 PRSS22 RPL23AP7 JAG1 ZIC5 PHLDA2 CALML3 SCGB3A1 PADI1 ATXN1 BACE2
BARX2 PTPN14 EIF3CL DDX1 BSPRY FDFT1 NDUFB6 LDHAP3 MYO5A LRRC37A16P HES1 MSI2 TRIB2 AMOT CALCB CH17-264B6.4 DSC2 NDUFAF1 BDKRB2 CPPED1 ADAM19 MSMO1 ATP1A1 MCM8 EPB41L5
VIL1 CDKN2B GOLGA8A EPCAM CD58 WFDC9 GCSHP5 HES4 HMGCR PRKCA AKIP1 MSX2 GPR157 DPYSL4 SIKE1 ATP9A AC138969.4 ABHD5 NDUFAF8 SMURF2 MLKL HYKK TXNL4A AFAP1L2 AP2S1
PBX4 MALL COA6 PPP2R2C CACNA2D4 P2RX5-TAX1BP3 CH25H CHI3L1 SORBS1 U2AF1 CFAP144 H2AZ1 FLG LEF1 KRT15 MUCL1 NANP LYZ IER3 PLEKHA2 EFNB2 EPHB3 GTPBP3 INSIG1 ATL2
ARRDC4 FGF19 IGFBPL1 HEYL FHDC1 C9orf40 SCD KIF21B TM4SF19 FJX1 TSC22D1 ITGA1 EHF HOXB4 RP11-403F21.4 SLC2A14 DNM3 CMBL IL31RA ASB4 ADIPOR2 S100A3 ID1 ZMYND19 FAM184A
RP11-566K11.2 FHOD3 NEBL B3GALT5 EFNB1 PHLDB2 RP11-762I7.5 VAT1L CD44 MCL1 SP6 FGFBP3 RP11-927P21.5 TRIM16 RBM8A CCDC117 AC010547.9 SMCO2 ACAT2 RASL11B MGAM2 SLC2A3 TRBC1 C1orf174 RBP1

Gene list: Sw480 Xenografts Azd Dbz GSE98922 1
Study: GSE98922
